Organism: Homo sapiens
Source: Enrichr library RNAseq Automatic GEO Signatures Human
Set type: genes differentially expressed between conditions of a GEO RNA-seq study

Up-regulated or higher (250):
RNF187, NEDD4L, FBXW11, HMGXB3, PRUNE2, SHROOM3, ABHD2, ANKH, H2BC4, APLP2, TBC1D4, ENDOD1, ZBTB10, TMCC3, MCCC2, DHCR24, RPL36, DUSP4, CPNE3, NXPE3, PEX10, H3C2, PDE10A, EML2, EHF,
RPLP2, SYNJ1, SLC25A33, RPS10-NUDT3, HIVEP1, PABPC1, MAPK6, EDEM3, RPL14, RPS2P5, RASSF3, PPFIBP2, ALDH1A3, GPR158, ATP7B, RPL23A, RAB3B, PRR15L, JUN, MT-CO1, RIPOR2, SPECC1L, TSC22D1, MAP1B, MAFB,
ODC1, RPS12, MAOA, HIPK2, TEX2, TMEM134, STEAP2, AIDA, KLK4, ZMIZ1, PLPP1, BTG1, APPBP2, AHNAK, IQGAP2, OSBPL8, AAK1, HOMER2, CALM3, FAT1, SLC41A1, DYNC1H1, TMEFF2, EIF4G2, JAG1,
RPL19, FECH, STK17B, SRSF8, CENPN, USP9Y, GTF2H2B, FAM174B, MAF, PMEPA1, KCNN2, CIRBP, FAM43A, ACTG1, HMGCR, CDYL2, AMD1, RPL38, RHOU, TFPI, TTC21B, FRYL, MTRNR2L12, GRHL2, RPS3A,
KLK2, GOLGA2P7, MAP7D1, CDC42BPA, MTMR9, HNRNPA1, SMCHD1, RPS5, LRIG1, MPHOSPH9, BEND4, SMG1P3, ETV1, CROT, LPAR3, FBXO28, MALT1, RPL7, CCDC141, TUFM, SELENOP, MT-CO3, SGK1, DNM1L, ELK4,
FASN, C1orf21, GREB1, SLC25A3, FRY, HSPD1, FKBP5, DDX5, TMPRSS2, HERC3, POLR1F, RPL30, RPS18, ELOVL5, SLC19A2, ACACA, TAOK3, PTPRJ, LIFR, FZD5, ERGIC1, INMT, C19orf48P, UAP1, ATOSA,
LRRFIP2, STYXL2, SLC45A3, FYRD1, LAMA3, TRIM36, SEC23IP, RPL27A, PDE9A, ARFGEF3, HES6, THBS1, THRAP3, RPS16, RAB4A, RPS27A, ERN1, NRIP1, PNMA1, ARID5B, SLC2A12, RNF150, ADRB2, RPLP1, SPON2,
NVL, CAMKK2, ATP1A1, ADAMTS1, RPS24, KLK3, NBPF19, NPC1, C1orf116, TGFBR3, RAB6C, PTGFR, NKX3-1, EPHA7, NUP93, GCNT1, HECTD4, EGFR, SLC4A4, TIPARP, IGF2R, CSDE1, FLNB, OTULIN, FBXL3,
DIP2A, TBC1D1, MTRNR2L8, IGF1R, BLTP1, GUCY1A1, PIK3AP1, YWHAE, SEC61A1, FRK, DEGS1, RAB6C-AS1, KIF13A, ELL2, ERRFI1, RPL23AP42, ATAD2, GOLPH3, SPATA13, ABCC4, KLHL20, USP43, ATP5F1B, CYTH1, ADAM9,
RPL36AL, MYCBP2, KCNG3, ZFYVE16, BMPR2, PPEF2, TNK2, ZBTB16, FAM13A, IREB2, LCP1, PSAP, ARHGEF26, RUNDC1, RPL41, SLC25A5, FBXO38, SEMA3C, AKAP5, MBOAT2, TRPM8, LAMC1, GDF15, OTULINL, RPL12

Down-regulated or lower (250):
AARS1 ABCA1 ABCE1 ACIN1 ACP3 ACSL1 AP000769.1 APPL1 ARID2 ARMCX3 ARRDC3 ASAH2B ASAP2 ATL3 ATP1B1 ATP2B1 ATP5F1E ATP5PD ATP8B1 BAMBI BARD1 BUB3 BX004987.1 C1orf115 C5orf24
CALR CAMK2N1 CANX CCDC14 CCDC47 CCND1 CCNG2 CCT2 CDK8 CEPT1 CERS2 CHCHD3 CHD6 CITED2 CKS2 CMBL CMTM6 CNKSR3 CNOT2 CPEB4 CSMD1 CSTF3 CTD-2287O16.1 CTNND1 DDC
DDX17 DDX52 DDX6 DENND1B DHX9 DNAJB4 DPF2 DYNC1LI2 EIF2S2 EIF2S3 EIF3A EIF3E EIF4A1 EIF4A2 EIF4B EPHB4 ERBIN FBXL17 FKBP4 FOLH1 GASK1B GDI2 GGCT GIGYF2 GOLPH3L
GPBP1L1 GRB10 GTF2H2 GTF2IP1 GTF2IP4 GULP1 H2AC14 HDLBP HECTD1 HNRNPA1L3 HSP90AA1 HSP90AB1 HSP90B1 HSPA1B HSPA5 HSPA8 HSPH1 INTS8 ITPR1 KDM5A KDM6A KIAA1328 KIF21A KIF5B KMT2C
LMAN1 LRIG3 LRRC58 LTN1 MACIR MAN1A2 MANEA MCL1 MKNK2 MME MORC3 MRPS9 MTDH MTPN MTRNR2L11 MTRNR2L6 MYH10 NAA15 NABP1 NAPEPLD NCAM2 NCOA2 NCOA3 NCOA7 NET1
NFKB1 NME2 NOP56 NPM1 NRSN1 NSA2 NUCB2 NUDT4 NUDT4B NUDT4P2 OPRK1 P4HA1 PAFAH1B2 PAPOLA PARK7 PCDH11Y PEG3 PEX13 PFKM PHIP PIK3R1 PIK3R3 PLCB4 PLCG2 PLD1
PMS2 PNRC2 PRELID3B PRKAA1 PRKD1 PRRC2C PSMB1 PURA RAB3GAP2 RANBP2 RAPGEF6 RBBP5 RFX3 RIMBP3C RLF RNF6 RP11-1023L17.1 RP11-181C21.4 RPL13AP5 RPL23 RPL26 RPL27 RPL31 RPL34 RPL35
RPL35A RPL4 RPL6 RPS2 RPS21 RPS27L SACK1A SACS SDC4 SERBP1 SESN3 SET SGMS1 SLC12A2 SLC33A1 SLC37A3 SLC39A14 SLC44A1 SLC5A3 SLFN5 SNRK SNRNP27 SOX4 SPOP SQSTM1
SREK1 ST13 ST3GAL1 STAG2 STIP1 STXBP5L SYTL2 TARS1 TARS3 TASOR2 TCAF1 TLL1 TMCO1 TMED2 TMEM123 TMEM184C TMEM38B TNFRSF19 TNFSF15 TNRC6B TP53BP1 TP53INP1 TRIP11 TRPS1 TTC3
TULP4 TXNIP UBB UBE2D3 USO1 USP54 UTP6 VBP1 WDFY3 WDR26 WDR74 WNK3 XBP1 XPOT YME1L1 ZBTB43 ZFP36L1 ZFP91 ZKSCAN1 ZNF146 ZNF24 ZNF354B ZNF462 ZNF84 ZZZ3

Gene list: Redefinition Responsive Elements Chip-Seq GSE43785 1
Study: GSE43785
